# CPC005 MCF7 24H-mbcq-10.0

Organism: Homo sapiens
Source: Enrichr library LINCS L1000 Chem Pert
Set type: genes differentially expressed after treatment with a drug or compound
Resource: https://clue.io/

Up-regulated or higher (27):
ABCC5 ADAM20 ADCY2 ADH5 BNC2 BTF3P11 CACNG4 CACNG5 CASP1 CCDC92 CDC42EP4 CEP85 COL4A3 DLGAP2 FERMT2 FOXM1 GRIN1 HHLA1 HSPA1A INF2 ING1 PIP4K2B PROS1 SMNDC1 STK10
STK38 USP14

Down-regulated or lower (12):
ALOX5AP, APOA1, ATP9A, CREBL2, CTR9, DAXX, DRD1, FAM234B, IFNA2, ITGB3BP, NUP188, SPICE1
